Organism: Homo sapiens
Source: Enrichr library LINCS L1000 Chem Pert
Set type: genes differentially expressed after treatment with a drug or compound
Resource: https://clue.io/

Up-regulated or higher (66):
- ABLIM1 (actin binding LIM protein 1)
- ACBD3 (acyl-CoA binding domain containing 3)
- APOE (apolipoprotein E)
- ARHGAP6 (Rho GTPase activating protein 6)
- ATF3 (activating transcription factor 3)
- BEX1 (brain expressed X-linked 1)
- BTG2 (BTG anti-proliferation factor 2)
- CAST (calpastatin)
- CD24 (CD24 molecule)
- CDH11 (cadherin 11)
- CDKN1A (cyclin dependent kinase inhibitor 1A)
- CKB (creatine kinase B)
- CLEC11A (C-type lectin domain containing 11A)
- COCH (cochlin)
- CTAG2 (cancer/testis antigen 2)
- DAXX (death domain associated protein)
- DDB2 (damage specific DNA binding protein 2)
- DDIT4 (DNA damage inducible transcript 4)
- DIRAS3 (DIRAS family GTPase 3)
- EIF2S3 (eukaryotic translation initiation factor 2 subunit gamma)
- F2RL1 (F2R like trypsin receptor 1)
- FGFR2 (fibroblast growth factor receptor 2)
- FHL2 (four and a half LIM domains 2)
- FILIP1L (filamin A interacting protein 1 like)
- FOSL1 (FOS like 1, AP-1 transcription factor subunit)
- GATA6 (GATA binding protein 6)
- GDF15 (growth differentiation factor 15)
- GLDC (glycine decarboxylase)
- GNAS (GNAS complex locus)
- HEPH (hephaestin)
- IFI6 (interferon alpha inducible protein 6)
- IGFBP7 (insulin like growth factor binding protein 7)
- ISG15 (ISG15 ubiquitin like modifier)
- LDHB (lactate dehydrogenase B)
- LDLR (low density lipoprotein receptor)
- LIMCH1 (LIM and calponin homology domains 1)
- LY75 (lymphocyte antigen 75)
- MAFF (MAF bZIP transcription factor F)
- MATN2 (matrilin 2)
- MID1 (midline 1)
- NEBL (nebulette)
- NEFH (neurofilament heavy chain)
- NELL2 (neural EGFL like 2)
- P4HTM (prolyl 4-hydroxylase, transmembrane)
- PDCD4 (programmed cell death 4)
- PDGFD (platelet derived growth factor D)
- PEG3 (paternally expressed 3)
- PERP (p53 apoptosis effector related to PMP22)
- PHLDA2 (pleckstrin homology like domain family A member 2)
- PTGDS (prostaglandin D2 synthase)
- PTX3 (pentraxin 3)
- QPCT (glutaminyl-peptide cyclotransferase)
- RNASET2 (ribonuclease T2)
- RND3 (Rho family GTPase 3)
- RPS27L (ribosomal protein S27 like)
- SCD5 (stearoyl-CoA desaturase 5)
- SCGB1D2 (secretoglobin family 1D member 2)
- SCGB2A1 (secretoglobin family 2A member 1)
- SCGB2A2 (secretoglobin family 2A member 2)
- SGK1 (serum/glucocorticoid regulated kinase 1)
- TFAP2A (transcription factor AP-2 alpha)
- TFAP2B (transcription factor AP-2 beta)
- TMOD1 (tropomodulin 1)
- UCHL1 (ubiquitin C-terminal hydrolase L1)
- VCL (vinculin)
- ZMAT3 (zinc finger matrin-type 3)

Down-regulated or lower (24):
AKR1C1, AKR1C2, AUTS2, CD34, CD36, CDCA4, CIT, CKAP4, COPS7A, ELN, GLUL, GPX3, GRWD1, H4C3, HNRNPAB, IGHM, ISOC1, LMO4, MFAP2, PRKCD, RPA3, TAGLN, TOP2A, USP1

Gene set: LJP007 MCF7 24H-KW-2449-0.37
